Set: Gast KO mouse GSE2772 sample 949
Species: Mus musculus
Database: Enrichr library Gene Perturbations from GEO
Study: GSE2772
Set type: genes differentially expressed after knockdown, knockout, mutation or overexpression of the named gene
Resource: http://www.ncbi.nlm.nih.gov/geo/

Up-regulated or higher (305):
Aamp, Abcc3, Acaa2, Acadm, Actb, Actg1, Actr3, Adh7, Agr2, Ahnak, Akr1b8, Aldh3a1, Amd2, Anxa1, Anxa2, Anxa4, Areg, Arf1, Arf4, Arf5, Arpc2, Arpc3, Atf3, Atf4, Atp1a1,
Atp1b1, Atp4a, Atp4b, Atp5c1-ps, B2m, B4galnt1, Banf1, Bckdhb, Bpifb1, Btbd3, Btf3, Btg2, Bzw2, Ca2, Calm1, Calm2, Casp6, Ccnl2, Cd63, Ces2g, Cfi, Chad, Chd4, Chia1, Cited2,
Clic1, Clu, Cmpk1, Cnbp, Cpt1a, Creb3l1, Csrp2, Cst8, Ctse, Ddit4, Ddx3x, Dlst, Dnaja1, Dnajb1, Dstn, Dusp1, Dynll1, Ech1, Eef1a1, Eef1d, Eef2, Egr1, Eif1, Eif4a2, Elf3,
Emp1, Ephx2, Errfi1, Esd, Etfa, Ethe1, Ezr, Fabp3, Fabp5, Fam107b, Fam120a, Fam3d, Fkbp1a, Fos, Fosb, Foxa1, Foxq1, Furin, Gadd45a, Gadd45b, Gadd45g, Gm10709, Gm11353, Gm11847, Gm15772,
Gm6570, Gnb2, Golm1, Gpx2, Gsta4, Gstm1, Gsto1, Gsr, H2-D1, H2-K1, H2-K2, H2-Q7, H2az1, H3f3b, Hadhb, Hdgf, Herpud1, Hes1, Hif1a, Hint1, Hk1, Hmgcs1, Hmgn1, Hnrnph1, Hprt1,
Hsd17b11, Hsd17b12, Hsp90aa1, Hspa1a, Hspa1b, Hspa5, Hspa8, Hspa9, Hspd1, Hsph1, Id1, Id2, Idi1, Ier2, Ier3, Ifi27, Ifi27l2a, Ifrd1, Bri3, Jun, Junb, Jund, Klf4, Klf5, Klf6,
Krt19, Krt8, Ldlr, Lgals2, Lgals3, Lgals4, Mal, Mgst3, Cblif, Mrpl12, Muc1, Muc5ac, Myl12a, Ndufv2, Nfkbia, Npm1, Nqo1, Nucleolin, Nudt19, Oaz1-ps, Id3, Pabpc1, Pcbp1, Pcbp2, Pccb,
Pcna, Pdcd4, Pdcd5, Pdha1, Phlda1, Pigr, Pim3, Plac8, Plk2, Plp2, Pnrc1, Ppa1, Ppp4c, Prdx3, Psapl1, Psma2, Ptgr1, Ptma, Ptp4a1, Ptp4a2, Rab11a, Rack1, Rad21, Ran, Rbbp7,
Rbm3, Rfk, Rflnb, Rhob, Rnf10, Zfp36, Rpl10, Rpl10a, Rpl12-ps1, Rpl13, Rpl18, Rpl19, Rpl21, Rpl22l1, Rpl23a, Rpl27a, Rpl28, Rpl3, Rpl34, Rpl37a, Rpl41, Rpl5, Rpl6, Rpl7, Rpl7a,
Rpl8, Rplp0, Rps10, Rps15a, Rps16-ps2, Rps17, Rps18-ps6, Rps19, Rps2, Rps23, Rps24, Rps26, Rps27a, Rps3, Rps3a1, Rps4x, Rps5, Rps7, Rpsa-ps10, S100a11, S100a6, Sat1, Sdc4, Sdhd, Septin7,
Serp1, Sgk1, Spp1, Shisa5, Skp1, Slc25a20, Smad7, Smpdl3a, Snrpb, Snx6, Sprr1a, Sprr1b, Sprr2a1, Sprr2b, Sprr2e, Sprr2g, Sprr2i, Sprr2j-ps, Srsf2, Srsf5, Sult1b1, Sypl1, Tagln2, Me1, Tff1,
Tff2, Tmed2, Tmsb10, Tmsb4x, Tob1, Tpi1, Tpt1, Traf4, Tram1, Tspo, Tuba1b, Tuba1c, Tubb5, Txn1, Txndc5, Txnip, Ubb, Ubc, Ubqln1, Ugdh, Ugt1a10, Ugt2b34, Vapa, Vasp, Vdac3,
Wfdc2, Xbp1, Ybx1, Ywhaz, Zfp36l1

Down-regulated or lower (295):
4833439L19Rik, Abhd16a, Aco2, Acot13, Adipor2, Ak1, Akr1a1, Aldh1a1, Anapc13, Anxa10, Ap3d1, Aplp2, Apoa1, Apoa4, App, Aqp4, Atox1, Atp5f1a, Atp5f1e, Atp5if1, Atp5k-ps1, Atp5mj, Atp5mk, Atp5pf, Atp5po,
Atp6v0b, Atp6v0c, Atp6v0e, Atp6v1a, Atp6v1e1, AU040320, B4galnt2, Baiap2l1, Bbln, BC004004, Bcat2, Bola2, Bsg, Bud31, Cd24a, Cd320, Cep350, Chchd10, Chchd7, Ckb, Ckmt1, Clcn3, Clps, Clptm1, Cltc,
Cmbl, Cmtm6, Cnpy2, Cog6, Cops9, Coq9, Cox5b, Cox6a1, Cox6c, Cox7a1, Cox7a2, Cox7b, Cox7c, Csde1, Ctsd, Cyc1, Cyp2s1, Cystm1, Dbi, Def8, Degs1, Dnaaf10, Dpm3, Dync1h1, Dynlt1a,
Echs1, Edem2, Eeig1, Eif3c, Elob, Epn1, Ermp1, F11r, Fah, Fkbp8, Flii, Fth1, Fxyd3, Gabarapl1, Gas6, Gcdh, Gga2, Glmp, Glul, Gm10221, Gng5, Golga4, Gpam, Grcc10, Grhpr,
Gsk3a, Gsn, Gstk1, Gstp1, H1f2, H2af-ps2, H2bc4, H3c14, Hacd3, Hamp, Hcfc1r1, Hdlbp, Hibadh, Higd2a, Hint2, Hip1r, Hmgcl, Hsd17b10, Hsp90ab1, Idh2, Igfbp2, Il11ra3, Inpp4a, Itm2b, Itm2c,
Itpr2, Kcnj15, Kcnq1, Lamp1, Lasp1, Ldhb, Lgals1, LOC674800, Lonp2, Lpl, Lrba, Lrp10, Lsm14b, Marchf6, Mccc1, Mdh2, Meg3, Mia2, Micos10, Micos13, Mien1, Mlycd, Mmut, Mrpl27, Mrpl28,
Mrpl34, Mrps21, Mrps24, Mt1, Mt2, Mtch2, Myh14, Myl12b, Myrf, Naxe, Ncbp2as2, Nckap1, Ndfip1, Ndufa11, Ndufa13, Ndufa2, Ndufa3, Ndufa5, Ndufa7, Ndufa9, Ndufb11, Ndufb2, Ndufb3, Ndufb5, Ndufb6,
Ndufb7, Ndufb8, Ndufb9, Ndufc1, Ndufs3, Ndufs5, Ndufs6, Ndufv1, Ndufv3, Nnt, Nop10, Npc2, Nrdc, Ocel1, Ogdh, Mia, Oxct1, Pcp4l1, Pfkl, Pgap4, Pgk1, Phyh, Pi4k2a, Pkm, Pla2g1b,
Pld3, Plet1, Pls3, Polr2f, Polr2l, Ppia, Prdx5, Prdx6, Prkar1a, Prnp, Prpf8, Prr13, Psca, Pthlh, Ptms, Ptprd, Pttg1ip, Rabac1, Rdh7, Reep5, Retreg1, Retsat, Rgs11, Rnasek, Rnaset2a,
Rnf141, Rnf149, Rnf181, Rnpepl1, Romo1, Rpl36, Rpl37, Rps27rt, Rsrp1, Rtn3, Sdhaf1, Sdhb, Sdhc, Sem1, Sgpp1, Slc12a2, Slc12a7, Slc25a17, Slc25a36, Slc25a39, Slc25a4, Slc3a2, Slc4a2, Slc60a1, Slirp,
Smdt1, Snrk, Snx3, Sod1, Spink4, Sptlc1, St3gal5, St6galnac2, Sytl4, Tceal9, Tcta, Thap4, Tle5, Tmem205, Tmem208, Tmem230, Tmem50b, Tmem70, Tmem97, Tmprss2, Tmx2, Tnni3, Tns2, Tomm7, Tpp1,
Trappc2l, Trp53inp2, Trpc4ap, Txn2, Ubl5, Uqcr10, Uqcr11, Uqcrb, Uqcrc1, Uqcrc2, Uqcrh, Uqcrq, Vamp8, Vegfb, Vmp1, Wbp1, Wbp1l, Ypel3, Zfr, Zwint
